Organism: Homo sapiens
Source: Harmonizome dataset CM4AI KOLF21J CRISPRi Gene Perturbation Atlas
Set type: gene perturbation
Association: gene-gene perturbation associations by differential expression of gene A following perturbation of gene B
Measurement: gene expression by RNA-seq

Increased expression (216):
GPR149, COL15A1, ORM2, IMPG1, FAM167A, LCP2, ABCG5, SP100, UGT1A8, CYP3A4, FAM209B, POTEF, EFCAB9, GSTT2, PLA2G2C, HJV, IGFBP7, FBXO39, GJB4, NXPH4, PEX14, CELF6, GJA9, BTK, CCL5,
OR10A6, MAGEA2, TNFSF15, PCDHB9, DNASE1L2, PCDHB6, BATF, ASB17, MUC22, PGA5, TRPC5OS, MPL, ASGR2, CHRNB3, MYL2, FAM9B, WNT8B, KCNE2, TMEM79, C19orf67, VRK1, SLC9C2, GFI1, FAM221B, F7,
PTGER4, ZNF556, TLDC2, ASPDH, SPMIP9, SPI1, XKR3, ARMCX5-GPRASP2, UGT2B4, GATA6, LRRC71, CELA2A, CCR3, CCER2, OPRM1, SPATA31G1, LOC114841035, CPNE8-AS1, H4C14, CCDC197, KASH5, ODAD1, GIPC3, SAPCD1, CDK5R2,
MYOG, TNFRSF13B, HTR6, FGF23, DNAJC5B, WDR87, COLEC10, GPR52, FBXL8, INHBB, ABCC9, SLC6A19, SLPI, CALCA, ZBTB16, PRB2, TAS2R5, WEE2, COL19A1, PLEKHG7, GNLY, FGF7, PHACTR3, DHH, COMP,
ISL2, CLEC4D, C11orf16, F2RL3, HHATL, SNX31, RAD51AP2, DYDC1, EDN1, OR56A4, GRIN1, NIM1K, GLYATL3, KRT15, PLA2G4D, SIAH3, PCDHGB4, ZNF831, ZNF835, SMPD1, NPY2R, FBXO15, C10orf105, HPGDS, OTP,
SLC25A31, SEL1L2, AKR7A3, CTRB1, LHX2, B4GALNT1, NLRP14, HTR1B, RWDD2A, CYBB, C10orf90, CCDC166, CD8B, CLCA4, NUTM2B, DCAF8L2, CMPK2, SLITRK6, FUT3, APOL6, FOXF2, NLRP6, NPR3, OR51A4, CALML6,
CLEC2A, CHRDL2, CEACAM20, STMND1, MEIOB, TCN1, HHIPL2, PIGU, CRYBA4, COL7A1, KLK14, C1orf167, CATSPERG, ALDH3A2, NPB, C17orf107, PWWP3A, CYB5D1, CTNND1, CDK16, ZNF326, P2RY13, CD160, OR2A7, ADTRP,
HUS1B, TBX15, AIF1L, SESN2, ZFAND3, STARD5, GTPBP8, ARIH2, ZNF813, SNAP91, LRRC3B, MISO1, ZNF283, AOPEP, ERCC6L2, AGA, NAV3, KIF18B, CXXC5, FNDC9, TUT1, EFCC1, NECAB1, CNDP1, SLITRK3,
RAG2, SCART1, GET4, SAR1A, NAA15, ZNF749, CADPS, SEMA6D, FJX1, PRRG2, KIF26B, CDC26, MLX, KLHL27, ALKBH8, DCTN4

Decreased expression (106):
SERPIND1, PCDH12, MPZ, TPTE2, GPR34, PTPRQ, A2M, TSPAN16, ADAP2, TMIE, TMEM86A, IRF7, C2orf72, NR1I2, NTSR1, TFEB, CD86, ADAM21, SLC5A11, SLC16A11, EGFL6, NAPSA, HACD3, ZNF597, IZUMO1,
IL15RA, SUSD2, ASB9, PTPN22, GREP1, MYH7B, SLC11A1, INSYN1, OAZ3, PNMA8B, GLOD5, SAXO4, IRAG2, CSP2, BGN, DUSP26, ALX1, ABLIM3, ZNF593, ZNF165, CPM, MYCBPAP, PDE3A, MLH3, CDCP1,
NIN, RARG, IGF2BP3, DYNLT2, RASA4B, TMEM229B, GSG1L, CYP2A13, IL6ST-DT, IL17D, ATP8B4, IFI6, KAT8, TYK2, SHISAL1, MROH8, CACNB3, FBXO4, SGK2, CLCN1, CLPSL2, PYGB, EMC3, CHPT1, DUSP4,
ATL2, FAM204A, ELMO1, SERBP1, OPN1SW, COX18, NEK7, CDCA8, LAGE3, EMD, PIK3R1, CXCL12, TXNIP, SMURF1, PDIA5, MARK3, BBOF1, HS3ST3A1, HENMT1, USP22, PDE5A, POLR2M, CDO1, VIM, WRNIP1,
H2AC13, ABCG2, LRRC4C, CWC22, RIMKLB, ZNF548

Set: POLD4
polymerase (DNA-directed), delta 4, accessory subunit. This gene encodes the smallest subunit of DNA polymerase delta. DNA polymerase delta possesses both polymerase and 3' to 5' exonuclease activity and plays a critical role in DNA replication and repair. The encoded protein enhances the activity of DNA polymerase delta and plays a role in fork repair and stabilization through interactions with the DNA helicase Bloom syndrome protein. Alternatively spliced transcript variants encoding multiple isoforms have been observed for this gene. [provided by RefSeq, Mar 2012] (NCBI Entrez Gene Database, 57804)
